Organism: Homo sapiens
Source: Harmonizome dataset LINCS L1000 CMAP CRISPR Knockout Consensus Signatures
Set type: gene perturbation
Association: gene-gene associations by differential expression of gene A following perturbation of gene B
Measurement: gene expression by L1000 assay

Increased expression (250):
RPS4Y1, GNAS, ADI1, CXCL8, NEBL, MEIS1, S100P, CEACAM6, LXN, C14orf132, MDK, UCP2, SLC39A4, DEFB1, ENPP4, AHNAK2, LCN2, KDM5D, MLF1, DOK5, RUBCNL, CETN2, ZIC1, PCP4, IFIT1,
GPR137B, MX1, UCHL1, LTBP1, PPP3CA, BBOF1, YPEL5, ROBO1, CXCL1, MATN2, ASS1, PLAT, MOXD1, ABCC4, EIF1AY, SH3BGR, GRB14, ALDH1A3, CAMK2N1, ALDH5A1, DDX11, RGS1, DKK1, ENPP2, SELL,
HOXB2, BAMBI, SNAP25, GRB7, SERINC5, PTGDS, IGFBP2, ALDH3A1, DIP2C, ARPP19, EMX2, GPC1, MME, TRAF5, LAGE3, ST6GAL1, NPY, LAMP3, SRC, IGFBP5, PCK1, IFI6, RGCC, AQP3, ECI2,
CNPY3, SCG5, CCNI, KYNU, EGR3, TFRC, CHKB, CEACAM5, FTH1, IVNS1ABP, GGH, SHTN1, ZNF185, TPM2, BID, SPON1, HSPA2, PDZRN3, TUBB2A, DHDDS, SERPINB6, TYRP1, MYH10, RAB40B, NQO1,
COL21A1, ALDH2, APLP1, ATP5F1E, COCH, PRUNE2, LEF1, CTSH, CH25H, CFH, WWOX, CYFIP2, GPR183, GALC, FOSB, PRKCA, CCNG1, MSRB2, CEP68, PAMR1, ABCA5, IFI44, SIGIRR, HLTF, THBS1,
CXCL3, CDCA4, CRIPT, TDO2, MUC5B, ASAP2, LEFTY1, PHYH, PDZD2, MAGED1, TCL1A, EYA2, FAM8A1, ATF3, TPPP3, R3HDM2, NME4, IFI27, PIR, MAP2K6, CRISP3, BPHL, SVIL, CDH2, MFAP3L,
MUC16, POPDC3, GPX2, MMD, SELENBP1, CENPU, SYBU, ADAM28, IL1R1, TBX2, VWA8, LPXN, ST6GALNAC2, ITPK1, NHS, PENK, FGFR3, DNAAF11, CUEDC2, RARRES1, GREB1, PPP1R11, ITPRID2, PDZD8, ATP2A2,
TACC2, MACROH2A2, DNAJB9, TRIM8, SEMA5A, SPON2, CGGBP1, SSX2IP, SEMA3C, RNASET2, KCNS3, PPBP, MUC4, DIDO1, CHP1, RAP2C, OGDHL, SEMA3B, HIGD1A, USP18, MMP10, COPZ2, DLEU1, CBR3, CP,
NEFH, PPP1R2, UBE2L6, JUND, AKR1C2, SPCS3, CCR7, LBH, OAS1, MAL, KIAA0232, DEGS1, PHF11, PRAF2, MEN1, QPRT, SLC2A1, TGFBI, TTC3, CLMN, GSTO1, PPP1CB, TMEM14B, WDR45, BCL2A1,
HOXB6, ST13, GLRX5, MVP, CYBRD1, TSPAN13, RGS3, BNIP3L, HSD17B8, ANOS1, SNHG32, BAD, GALNT12, CEMIP, VSNL1, EPHB2, RPS27L, EGFL6, TWIST1, SLC30A9, TMOD1, CHN1, ANP32E, TSNAX, NME5

Decreased expression (250):
DNAJA3, DHRS2, XIC, NFKBIE, KRT18, MT1E, FABP4, KRT17, CILP, PXDN, SLC38A1, IKBKE, ALB, TAGLN, MMP2, GABRP, GLS, KRT14, ORC1, AZGP1, CITED2, SFRP1, IL32, VTCN1, SFRP4,
POSTN, PLS3, ARHGDIB, RGS13, U2AF1, ZBTB35, HSPA1A, ARG2, KRT15, PLEKHM1, SNRPB, PMM2, CGA, AKAP1, MTF2, HNRNPM, RFC5, CAMKK2, NFATC3, PHLDA1, HYOU1, CANT1, ADIPOR2, FADD, ANKRD10,
CSRP3, TFF3, FGD6, TM4SF1, RNPS1, TENM1, SLC2A3, KRT7, MFAP5, SERPINB5, AHCYL1, ARNT2, NHERF1, HMOX2, ASPN, CAVIN1, SRSF1, MT1H, TGFBR2, MYDGF, SPINK1, GAL, BMAL2, CPE, ENC1,
TRIB3, SDC4, IL27RA, TLK2, STC2, AP3D1, KCTD14, CENPE, IL17RB, SLC39A14, SLC43A3, ADGRL2, EDNRB, ELANE, DCPH1, SDC2, PPL, KRT8, TCEAL9, DYNC1LI2, PRMT1, EIF3B, RGS16, DSG3, PPARG,
FGFR1, INSR, CD34, JUP, FADS3, PLEKHJ1, CCNA2, CALR, UPP1, CASP10, NOP56, H2AX, NIT1, PLIN2, ELF5, UBE2I, SMCO4, EIF1AX, PHACTR2, CDC7, ZNF91, KCTD9, PAWR, EIF4H, ETS1,
CPM, DDX23, PEG10, WDR45B, DNMT1, KRAS, SLC29A1, ADARB1, MGRN1, MMP14, ASCL1, SIRPA, CRABP1, MICAL2, CDC6, ABCB1, NEAT1, DENND4A, PLCXD1, RECQL, EML4, THPO, NTRK2, ADCY9, SHC1,
TLR4, PON3, ID1, RASIP1, STX3, TIMM13, SLC16A1, PRTN3, BUB1, CERS4, QTRT1, RFC2, PDE2A, DIAPH1, GSTA1, NR1H3, ABHD4, ACTB, MT1HL1, LYN, KIF18B, CD9, UBA6, LMAN1, HEG1,
COMP, PTGER4, KIF14, ACTN4, LUM, MT1G, MFHAS1, MLXIP, PCDH17, CDC42, RASL10A, PLAU, RAB14, HSPA5, OGN, PDGFRL, TOR4A, TIE1, PTPRE, PHACTR4, ZNF22, PEA15, ACAD8, CELF1, DPYSL3,
GALNT6, P4HB, ITGBL1, FOS, CDK5RAP3, CAV1, HHEX, ERC1, CTNNAL1, CXCL12, ZMIZ1, REXO4, MRTO4, NOP16, CCNC, RANBP3, THAP11, PUDP, GNA11, DDOST, PLXND1, DAZAP1, MNAT1, IPO9, SLC39A6,
TMEM176B, KIF20A, PACSIN2, ORM1, AURKB, RNFT1, EXOC5, FGL2, SOCS1, FUS, CEBPA, FOXO3, SCGB1D2, ARHGEF7, ADAMTS5, MYLIP, TENT4A, TSPOAP1, THBS4, MPO, NDC1, TMEM158, HIPK3, GLYR1, TSHR

Gene set: PCNX3
pecanex 3 (NCBI Entrez Gene Database, 399909)
Link: https://ncbi.nlm.nih.gov/gene/399909
